Organism: Mus musculus
Source: Enrichr library RNAseq Automatic GEO Signatures Mouse
Set type: genes differentially expressed between conditions of a GEO RNA-seq study

Up-regulated or higher (250):
6430548M08Rik, Abca2, Abca3, Ablim1, Acad10, Ackr3, Adamtsl4, Adamtsl5, Adcy7, Afap1l2, AIM1, Akr1c18, Aldh3a1, Aldh6a1, Als2cl, Ampd3, Ang2, Anxa1, Aqp1, Aqp3, Areg, Arfgef3, Artn, Atp6v0a1, Atp6v0d1,
Atp6v0e2, Axin2, Baiap2l1, Bdkrb2, C3, Cadm1, Castor2, Cavin2, Cbr2, Ccdc68, Ccdc92, Ccr1, Cdh1, Cdh3, Cdkn1a, Cdkn2a, Cds1, Cers3, Chmp2a, Chrd, Cib2, Clip4, Cobll1, Crebl2, Csf1r,
Cst6, Ctsh, Dapk2, Dock3, Ecm1, Ehd4, Eno3, Entpd3, Nbl1, Eps8, Eps8l2, Erbb3, Exoc6, Fam20c, Fam241a, Fgf2, Fibcd1, Foxq1, Fst, Fth1, Fut7, Gadd45a, Galnt3, Gbp9, Gdpd2,
Gjb2, Gm10171, Gm2a, Gm9830, Gne, H2ac18, Hip1r, Hmox1, Hps1, Hpse, Hsd11b2, Hsd3b7, Hspa1b, Htra1, Id2, Igfbp3, Igfbp4, Il18r1, Il34, Insig2, Itga6, Itgb6, Jag2, Jak2, Kank1,
Kazald1, Klf4, Klf5, Klhdc8a, Klk8, Lamb3, Lamc3, Lgals3, Lmo7, Lonp2, Lonrf3, Loxl4, Lrrc8b, Lrrc8d, Mab21l4, Mal, Mal2, Man2b2, Mapk4, Mest, Mfsd6, Mgll, Msi2, Msln, Mtmr1,
Mxd1, Mycbpap, Myh14, Myo18a, Myo1d, Myo1h, Myrf, Myzap, Naaa, Ndrg4, Neurl1a, Ngef, Nipal1, Nipal3, Arc, Notum, Npnt, Nrcam, Nt5c2, Ociad2, Ocln, Optn, Pam16l, Paqr4, Parm1,
Pcx, Pdk4, Phospho1, Plet1, Pls1, Plscr2, Pmaip1, Porcn, Ppl, Mbp, Prl2c2, Prl2c3, Prrg4, Prxl2a, Psca, Pstpip1, Ptpn3, Ptprf, Rab11fip1, Rab15, Rab27b, Rapgef3, Rapsn, Retreg1, Rnf227,
Rras2, Sbsn, Sema3c, Sema4f, Serpinb2, Serpinb6b, Sh2d4a, Sh3tc2, Shtn1, Slc25a23, Slc25a48, Slc26a9, Slc44a1, Slc48a1, Slc6a12, Slc6a14, Slc6a7, Smim14, Smpd3, Sorcs2, Xdh, Sprr1a, St3gal4, Stc2, Ston2,
Syk, Synrg, Syt12, Syt8, Tacstd2, Tars3, Tchh, Tcte2, Tdrp, Tgfbr2, Tigit, Tinagl1, Tlr1, Tlr3, Tmem140, Tmem151a, Tmem154, Tmem260, Tmem62, Tnfrsf23, Tob1, Tpd52, Tpra1, Traf1, Trex2,
Tspan9, Ttc22, Ttc36, Ubl3, Ucp2, Ugt1a6a, Ugt1a6b, Ugt1a9, Unc13b, Unc13c, Upk1b, Upk3b, Vat1l, Vldlr, Vps53, Vsig10, Wdr45, Wnt10a, Wnt4, Wnt6, Wnt7a, Wnt9a, Zfp185, Zfp750, Zscan4f

Down-regulated or lower (250):
Acta2, Actg2, Adamts14, Adamts2, Adamts4, Adarb1, Adora2a, Adra2a, Akap12, Alcam, Alx4, Antxr1, Anxa11, Anxa5, Apbb1ip, Arhgap42, Armcx2, Armcx4, Armcx6, B4galt5, Bag2, Bcl2l11, Bmp1, Bub1b, Cachd1,
Cacna2d1, Cadps2, Cbfa2t3, Ccdc141, Ccl2, Ccn2, Ccn4, Ccnyl1, Cd109, Cd163, Cdh10, Cep126, Ckap4, Clec14a, Cmklr1, Cnn2, Cnr1, Col10a1, Col15a1, Col1a1, Col5a1, Col5a3, Col7a1, Cplx2, Crabp1,
Creb3l1, Cspg4, Csrp1, Cthrc1, Cul7, Ddit4l, Dkk2, Dlg4, Dmbx1, Dnaaf9, Dpp7, Dscam, Ebf1, Ednra, Egfr, Eif4e3, Emilin1, Entrep3, Epb41l3, Ets1, Ext1, F3, Fabp5, Fap, Fbln1,
Fbn1, Fbxo32, Fgd3, Fibin, Fjx1, Fkbp1a, Flt1, Fmnl3, Frmd4a, Fstl3, Gask1b, Glipr1, Glipr2, Glis3, Gm28439, Gm6565, Gm8113, Gng11, Gng2, Gp1bb, Gpc4, Gpm6b, Gzmb, Gzmc, Gzmd,
Gzme, Hacd1, Has2, Hey1, Heyl, Hhip, Hic1, Hmgcr, Hmgcs1, Hoxc4, Hoxc5, Hoxd8, Hp, Htr1b, Igsf10, Il1rl2, Irs2, Itga5, Itga9, Itgb3, Jag1, Kcnh1, Kdelr3, Khdrbs3, Kif21b,
Kit, Klhl13, L1cam, Lama4, Lima1, Limd2, Lmcd1, Loxl2, Lrch2, Lrig1, Lrp1, Lrrc15, Lrrc32, Lrrk2, Lss, Macroh2a2, Mall, Map3k20, Map9, Mark1, Mcam, Mdga1, Mecom, Mical1, Micall2,
Mid1, Mmp10, Mmp13, Mmp9, Mrc2, Myh9, Myo1b, Myrip, Ncald, Nckap1l, Nectin3, Nid1, Npr3, Nptxr, Ntn1, Olfml2b, Pabpc4l, Pag1, Pax6, Pcdh10, Pcdh18, Pcolce2, Pde3b, Pde4b, Pde9a,
Pdgfc, Pdia5, Pfkfb4, Piezo2, Pkdcc, Plat, Plau, Plce1, Plxnd1, Prkar2b, Prkd1, Ptprn, Ptx3, Tns1, Ralgps2, Rarb, Rbpms2, Rftn1, Rgs6, Rhoc, Ror2, Rpsa-ps10, Rrbp1, Rsph9, Rspo3,
S1pr1, Schip1, Sdc3, Septin5, Serpine1, Serpinf1, Slc12a7, Slc2a10, Slc38a4, Slc43a3, Slit2, Slit3, Smarca1, Snai1, Sox12, Sox8, Sparcl1, Spata13, Speg, Spon1, Sptbn5, St8sia2, Stk39, Stmn2, Sulf1,
Tagln2, Tbc1d9, Tbx20, Tenm3, Tgfb1, Thbs2, Thbs3, Tln2, Tmem119, Tmem47, Tpm1, Tpx2, Trpa1, Trpc6, Tspan18, Tspan7, Ucn2, Unc5b, Vcam1, Vegfa, Vim, Zbed3, Zfas1, Zfhx4, Zfp961

Set: 23116 Mt Arid1A Ab-C1 GSE81575 1
Study: GSE81575
